Organism: Homo sapiens
Source: Enrichr library LINCS L1000 Chem Pert
Set type: genes differentially expressed after treatment with a drug or compound
Resource: https://clue.io/

Up-regulated or higher (54):
- CYP2W1 (cytochrome P450 family 2 subfamily W member 1)
- GRID2 (glutamate ionotropic receptor delta type subunit 2)
- SMC1A (structural maintenance of chromosomes 1A)
- MNAT1 (MNAT1 component of CDK activating kinase)
- JUN (Jun proto-oncogene, AP-1 transcription factor subunit)
- CDH3 (cadherin 3)
- UBE2C (ubiquitin conjugating enzyme E2 C)
- ATP2B1 (ATPase plasma membrane Ca2+ transporting 1)
- CBFA2T2 (CBFA2/RUNX1 partner transcriptional co-repressor 2)
- SMNDC1 (survival motor neuron domain containing 1)
- COL1A1 (collagen type I alpha 1 chain)
- CIZ1 (CDKN1A interacting zinc finger protein 1)
- AP2S1 (adaptor related protein complex 2 subunit sigma 1)
- ARHGAP28 (Rho GTPase activating protein 28)
- EP400 (E1A binding protein p400)
- ADH5 (alcohol dehydrogenase 5 (class III), chi polypeptide)
- FERRY3 (FERRY endosomal RAB5 effector complex subunit 3)
- CDHR1 (cadherin related family member 1)
- CA12 (carbonic anhydrase 12)
- TRIM13 (tripartite motif containing 13)
- UBQLN2 (ubiquilin 2)
- CPED1 (cadherin like and PC-esterase domain containing 1)
- DCAF10 (DDB1 and CUL4 associated factor 10)
- CLTA (clathrin light chain A)
- DTL (denticleless E3 ubiquitin protein ligase adapter)
- UNC93B1 (unc-93B1 regulator of TLR signaling)
- PCDH7 (protocadherin 7)
- ERLIN1 (ER lipid raft associated 1)
- PAX4 (paired box 4)
- ASRGL1 (asparaginase and isoaspartyl peptidase 1)
- C11ORF48
- GNB5 (G protein subunit beta 5)
- HSD17B11 (hydroxysteroid 17-beta dehydrogenase 11)
- BTF3P11 (basic transcription factor 3 pseudogene 11)
- ACTG1 (actin gamma 1)
- CARMIL1 (capping protein regulator and myosin 1 linker 1)
- APOE (apolipoprotein E)
- ADCY2 (adenylate cyclase 2)
- SNCA (synuclein alpha)
- CACNG5 (calcium voltage-gated channel auxiliary subunit gamma 5)
- EPOR (erythropoietin receptor)
- RBM15B (RNA binding motif protein 15B)
- CTF1 (cardiotrophin 1)
- CCL25 (C-C motif chemokine ligand 25)
- HOMER2 (homer scaffold protein 2)
- RAP1GAP (RAP1 GTPase activating protein)
- ATXN10 (ataxin 10)
- PHKB (phosphorylase kinase regulatory subunit beta)
- CHRDL1 (chordin like 1)
- NAXD (NAD(P)HX dehydratase)
- DSG2 (desmoglein 2)
- NOTCH1 (notch receptor 1)
- AK2 (adenylate kinase 2)
- NOS3 (nitric oxide synthase 3)

Down-regulated or lower (6):
- ARL3 (ARF like GTPase 3)
- COPB2 (coat protein complex I subunit beta 2)
- EED (embryonic ectoderm development)
- MAPKAPK2 (MAPK activated protein kinase 2)
- CALM1 (calmodulin 1)
- CYP1A1 (cytochrome P450 family 1 subfamily A member 1)

Gene set: CPC019 PC3 6H-cvf-csc-7 brd-a32595718-10.0
